Silenced gene: SLC7A5
Species: Homo sapiens
Database: CM4AI KOLF21J CRISPRi Gene Perturbation Atlas, Harmonizome

Up-regulated genes (217):
ACAD8, ACRBP, AGRN, ALG10B, ANKRD30A, ANKZF1, ANO3, ANXA8, APOBEC3H, AVPR1A, B3GNT2, BEX3, BFSP2, BIRC3, BIRC7, BMP8B, C14orf180, CABLES1, CABP4, CAND2, CAPSL, CARD9, CATIP, CBY2, CCDC127,
CCDC17, CCDC198, CCDC83, CCN3, CCNA1, CCNJL, CCR7, CD247, CD274, CD8A, CDC42EP4, CDK14, CDRT15L2, CELF3, CLC, CLDN5, CLEC18C, CLEC20A, CNTF, COL6A2, COPS5, CPLX3, CRLS1, CRYZ, CTSF,
CTSS, CX3CL1, CXCL6, CXorf58, DHH, DKK1, DMRTC1B, DNAAF1, DNAJC22, DQX1, DRD4, DYNLT3, EDAR, EDN1, EIF3H, ELOC, EML2, ENTPD3, ENTREP1, ESPNL, EZHIP, F5, FAM153A, FAM9B, FGF17,
FGFBP1, FGL2, FOXL1, GAL3ST2, GALE, GALNT15, GARIN6, GBP1, GBP4, GCGR, GDNF, GDPD1, GHRH, GJA3, GJB1, GLUD2, GNAT3, GPR142, GPR26, GSS, GSTT4, H3-5, H3C14, HBA1, HERPUD1,
HLA-DPA1, HMGCS2, HPX, IGF2, IGFL2, IL5, ISG20, ISL1, KCNH8, KCNJ5, KCNK4, KCNU1, KLHL1, KLHL41, LDHAL6B, LHX5, LMX1B, LRRC70, MAMLD1, MDH2, MEIS1, MGP, MLC1, MMEL1, MS4A4E,
MTMR11, MUC13, MUC16, MYOM3, NECTIN4, NEMP1, NFIL3, NISCH, NKX6-2, NNMT, NPBWR1, NT5E, NTNG1, NUP37, NUTM2B, OASL, OC90, OCIAD2, ODF1, OR2AT4, OR52H1, OR5H2, OXER1, OXGR1, P2RY6,
PCDHGB3, PERP, PLAAT4, PLCB3, PMCH, PPP1R3A, PSCA, PSG4, PSMD6, RASGRF2, RGS5, RHBDL1, RIOX2, RIPOR1, RLN1, RNF7, RSPH4A, S100A5, SEC24A, SEPTIN14, SETSIP, SH2D6, SLC29A2, SLC2A7, SLC35B1,
SLC4A1, SMKR1, SNAPC2, SND1, SPDYC, SPDYE2B, SPEGNB, SPEM3, SPNS3, SRD5A2, SRP19, STKLD1, STOML3, SYCP1, TAS2R38, TAS2R46, TBC1D26, TBPL2, TBX5, TECTA, TEX53, TGM6, THSD8, TMPRSS6, TNN,
TPPP, TPTE, TRIM17, TRIM60, TSPAN8, TSPO2, TTC9B, TUFM, U2SURP, UBQLNL, UTS2, VNN1, WNT16, ZNF556, ZNF705D, ZNF823, ZSWIM2
